Gene list: CPC012 MCF7 6H-mls-0390837.0001-10.0
Species: Homo sapiens
Database: Enrichr library LINCS L1000 Chem Pert
Set type: genes differentially expressed after treatment with a drug or compound
Resource: https://clue.io/

Up-regulated or higher (17):
- CLN3 (CLN3 lysosomal/endosomal transmembrane protein, battenin)
- DNAH3 (dynein axonemal heavy chain 3)
- AP3S2 (adaptor related protein complex 3 subunit sigma 2)
- GTF2E2 (general transcription factor IIE subunit 2)
- EP300 (EP300 lysine acetyltransferase)
- TMEM258 (transmembrane protein 258)
- SYNGR3 (synaptogyrin 3)
- RECK (reversion inducing cysteine rich protein with kazal motifs)
- CAPN10 (calpain 10)
- PROS1 (protein S)
- BUB1 (BUB1 mitotic checkpoint serine/threonine kinase)
- PTK2B (protein tyrosine kinase 2 beta)
- C6orf62 (chromosome 6 open reading frame 62)
- ALDOB (aldolase, fructose-bisphosphate B)
- ESR1 (estrogen receptor 1)
- MBNL2 (muscleblind like splicing regulator 2)
- INHBE (inhibin subunit beta E)

Down-regulated or lower (2):
- DPT (dermatopontin)
- MTCL1 (microtubule crosslinking factor 1)
